LJP005 HS578T 24H-mitoxantrone-0.37
Homo sapiens, Enrichr library LINCS L1000 Chem Pert

Set type: genes differentially expressed after treatment with a drug or compound
Resource: https://clue.io/

Up-regulated or higher (152):
ABHD3, ACAA1, ACADM, ACTA2, ADH1B, AGTR1, ATF3, ATP10B, BAMBI, BCAS2, BECN1, BMP4, BTG2, BTG3, C1QTNF3, CBR3, CCL8, CCN2, CCNE2, CD24, CD36, CD55, CDKN1A, CFB, CILP,
CLEC2B, CMAHP, COL10A1, COL11A1, COX7A2, CREM, CTNNAL1, CTSV, CXADR, CXCL14, CYP26B1, DDB2, DERL1, DHRS2, DKK1, DNAJC12, DND1, DNTTIP2, DUSP6, E2F2, EGR2, EMC7, EPYC, ETV1, EVI2B,
FABP4, FOSB, FZD6, GABARAPL1, GADD45A, GADD45B, GCH1, GLRX, GOLGA8A, GSTM3, H2BC12, H2BC12L, H2BC5, HERC5, HES1, HEXIM1, HLA-DPA1, HLA-DQA1, HLA-DQB1, HOXB6, HSPH1, IFI27, IFIT1, IFIT2, IFIT3,
IFITM1, IRS2, ISG15, JUN, KCNJ16, KCNJ2, KCNK1, KDM5B, KDSR, KLF4, KYNU, LAPTM4B, LGALS3BP, MAGEA3, MAGEA6, MCOLN1, MDH1, MEA1, MICB, MOAP1, NAT1, NEFL, NPY1R, NR4A2, OAS1,
OASL, OXA1L, P4HTM, PAN2, PDE1A, PDHX, PEG10, PIK3R3, PILRB, PLAT, PLK2, PLN, PLS1, PMAIP1, PNP, POLR2K, RARRES1, RCAN1, REG1A, RFC2, RFX5, RGS2, RNF167, RPL37A, RPS27L,
RRAGD, S100A13, S100A2, S100A7, S100A8, S100A9, SCD5, SELENOP, SFN, SLC25A4, SRSF6, SRSF7, TCIM, TENT5A, TGFA, TLR4, TMEM45A, TMT1A, TMX4, TNFSF10, TOB1, TRIB2, TRIM22, TSPYL2, UBE3B,
UBR7, WT1

Down-regulated or lower (152):
CUX1, WNT5A, INSIG1, DPP4, SLC25A37, TFF1, NCALD, EGFR, GARS1, SPINK1, TFF3, SMARCC1, MBNL1, XPOT, RFTN1, ENO1, IRAK1, CCNF, FGFR2, HMGCS1, GLIPR1, RTN1, MT1E, ASPM, ABR,
MT1X, AUTS2, CREB3L1, PSAT1, RGS10, SCGB1A1, TNS1, TM9SF3, PLCB1, MT1M, ADK, ALDH2, AHNAK, BIN1, OXTR, TBL1XR1, IL1RAP, HOMER2, FOXD1, SCD, MICAL2, ACP3, PLPP3, MMP9, YARS1,
PTEN, WNK1, LAPTM5, SHTN1, TPM1, LTBP2, RNF130, PPP2R5E, ENPP2, TACC2, ALAS2, MICALL1, CAPG, NIBAN1, COL4A2, FADS1, ATP2B4, RIOX2, PHGDH, ASCC3, STEAP1, DDIT4, MME, EPRS1, HMOX1,
RAP1GAP2, EIF4EBP1, PLEKHA5, ASNS, NETO2, FAM114A1, CYP3A5, STC2, GOLM1, MLPH, WWC1, GABPB1, GRB10, PDS5A, USP13, NR3C1, OLFM4, XYLT1, ZYX, GALNT10, ARL4C, TPM4, LDLR, MELK, PAPOLA,
MSMB, ANPEP, SMAD1, NME4, AMMECR1, ADCY9, CTSZ, STK24, CREB1, CASC3, MAP7, HBD, PYCR1, UGDH, LPP, MT1F, TCF4, ACTN1, ACTC1, TMEM267, PCBD1, COG5, CENPF, CBS, CA2,
MAP4K4, CTSB, FCHSD2, PLK1, AARS1, FAM171A1, PRKCA, GREB1, MYOF, S100P, IGHD, MYO10, SLC1A4, TGFBI, ABCC4, PITPNC1, FAT1, PHKB, FLNB, SLC7A11, ITGA5, MAP4, MGLL, LYZ, ZFP36L1,
EXT1, FHL1
